Organism: Mus musculus
Source: KnockTF
Method: differential expression after knockdown or knockout of a transcription factor or cofactor; direction is not given

Most changed genes, in the source's order (200):
Xist, Ddx3y, Eif2s3y, Smad9, Fgf2, P2ry10, Ccdc179, 1700129C05Rik, Timd7-ps, 1700092E19Rik, Adad1, Morc1, Hspa1l, Prl7a2, Slfn3, Afg2b, Sva, Speer5-ps1, AA545190, Degs1l, H3f3a, Sun3, Ces1g, Uty, Slamf7,
Rps16, 4931430N09Rik, Gpat2, BB031773, 4933436I01Rik, Krtap13-21, Speer4a1, 4930509J09Rik, Dbx2, Hemgn, Il20ra, 4930509E16Rik, Ankrd9, 4933402N03Rik, Tomm20l, Tpsab1, Sucnr1, Serpina7, Defb6, Slc22a22, 1700003D09Rik, 4921508D12Rik, B130024G19Rik, Gm19395, Nt5c1b,
4933436H12Rik, Hes3, C6, Gzmd, Ceacam13, Aanat, Nup50l, Rhox9, Ccr3, Stra6, Mmp7, 4930592I03Rik, Adam32, 4930594C11Rik, Mcpt1, 1700006A11Rik, LOC100043315, Adamts19, Arhgef38, E530011L22Rik, Khdc1a, 1810034E14Rik, Ugt2b5, 1810007D17Rik, Glt6d2,
Vmn1r13, Olfr64, Dio1, Lce3c, Mmp1b, 5830432E09Rik, Dpep3, Gm614, Cd200r3, Or4c3, Vmn2r84, Dnase1, Map3k8, Zfp112, 4930558K02Rik, Nanog, 3110070M22Rik, Defa3, Hsd3b2, Ccdc175, Prss56, Gm4371, Serpina9, Nkx3-2, Elane,
4930480K15Rik, Gsdmcl1, Mospd4, Usp26, Susd1, Tmt1b, Krt27, Ocstamp, 4930512B01Rik, Mael, 4833428L15Rik, Mog, Galr2, Plch2, Klk1b7-ps, Gm10785, 2310005A03Rik, Tex16, BC048671, Nkx6-2, Prol1, 1700110I01Rik, Krt34, Tex36, Ube2d2b,
Gzmn, Rsph6a, Or5d47, Cyp4f41-ps, Ang4, Slc18a3, Ctsw, Triml1, Isx, 4930447N08Rik, Fgl1, Gc, 4933424G06Rik, Hoxc13, 4930578I06Rik, Msmb, Tmed11, 4930550C14Rik, Grin2a, Krtap4-7, Col10a1, Agap2, Or8b12i, Tcf23, 4930402K13Rik,
Zfp541, Prp2, Csl, 4930525G20Rik, Cd27, Krtap11-1, Fhl5, Timd5, 4933408J17Rik, Treml4, Krt82, Fam236c, Abo, Sack1f, Dema1, Zfp593os, Fpr-rs3, C030013G03Rik, Nrn1l, Gzmf, Vmn1r56, Cdkn2b, Tdrg1, B3gnt8, Alox12b,
Efhc2, 5730488B01Rik, Adam25, Mybphl, Vmn1r29, Ccnb3, Grap2, 4930488L21Rik, Klrb1a, Kdm5d, 1700012I11Rik, 3110009F21Rik, Rex2, Prl3d1, Insrr, 1700019A02Rik, Msx3, Clec2i, Adprhl1, Lhcgr, Capn13, 4930552N02Rik, 1700020L24Rik, Klra19, Rasl10a

Perturbed factor: Sox11 (DataSet_11_138)
